Organism: Homo sapiens
Source: Enrichr library LINCS L1000 Chem Pert
Set type: genes differentially expressed after treatment with a drug or compound
Resource: https://clue.io/

Up-regulated or higher (61):
AK1, AOC1, BIK, BLNK, C14orf132, CALM1, CBS, CDKN1A, CEBPA, CERS6, DEFB1, DLK1, EGR1, EPHA4, FGFR3, FXYD3, FZD7, GNAI2, GSN, H1-2, H2AC6, H2BC12, H2BC12L, H2BC21, H2BC4,
H2BC5, H3C10, HLA-B, HLA-F, HSPA1A, IDH2, IGFBP2, IGL, ISG15, KIF2C, KLF2, KLF4, KRT19, LGALS1, MAN1A1, MLF1, MUC5B, NBPF10, NOTCH1, PCOLCE2, PFKL, PPP1R13B, RGS2, RPS4Y1, SDC2,
SESN1, SH3BP5, SIK1, SPINK1, STK39, TOB1, TSC22D3, TUBA1A, UBR7, WASHC4, XK

Down-regulated or lower (46):
- AQP3 (aquaporin 3 (Gill blood group))
- CA12 (carbonic anhydrase 12)
- CCL19 (C-C motif chemokine ligand 19)
- CCN1 (cellular communication network factor 1)
- CCN2 (cellular communication network factor 2)
- CDC25A (cell division cycle 25A)
- CEBPD (CCAAT enhancer binding protein delta)
- CYP1B1 (cytochrome P450 family 1 subfamily B member 1)
- DUSP4 (dual specificity phosphatase 4)
- FHL2 (four and a half LIM domains 2)
- FOSL1 (FOS like 1, AP-1 transcription factor subunit)
- GATA3 (GATA binding protein 3)
- GBP1 (guanylate binding protein 1)
- GBP2 (guanylate binding protein 2)
- GRIA2 (glutamate ionotropic receptor AMPA type subunit 2)
- HMOX1 (heme oxygenase 1)
- IER3 (immediate early response 3)
- JUN (Jun proto-oncogene, AP-1 transcription factor subunit)
- KAT6B (lysine acetyltransferase 6B)
- KLHL9 (kelch like family member 9)
- KRT14 (keratin 14)
- KRT15 (keratin 15)
- KRT17 (keratin 17)
- KRT6B (keratin 6B)
- LDLR (low density lipoprotein receptor)
- MAFB (MAF bZIP transcription factor B)
- MAFF (MAF bZIP transcription factor F)
- MAL (mal, T cell differentiation protein (MAL blood group))
- MRPS2 (mitochondrial ribosomal protein S2)
- MYC (MYC proto-oncogene, bHLH transcription factor)
- NFIB (nuclear factor I B)
- NPTX1 (neuronal pentraxin 1)
- ORC1 (origin recognition complex subunit 1)
- PDE4D (phosphodiesterase 4D)
- PIK3R1 (phosphoinositide-3-kinase regulatory subunit 1)
- POLE2 (DNA polymerase epsilon 2, accessory subunit)
- SORBS2 (sorbin and SH3 domain containing 2)
- SPP1 (secreted phosphoprotein 1)
- THBS1 (thrombospondin 1)
- TLE2 (TLE family member 2, transcriptional corepressor)
- TM4SF1 (transmembrane 4 L six family member 1)
- TNFSF10 (TNF superfamily member 10)
- TRD (T cell receptor delta locus)
- TRDV3 (T cell receptor delta variable 3)
- TSC22D1 (TSC22 domain family member 1)
- UBE2C (ubiquitin conjugating enzyme E2 C)

Gene list: LJP005 BT20 3H-TG-101348-10
